# Bortezomib_MIA PaCa-2

Organism: Homo sapiens
Source: Harmonizome dataset Tahoe Therapeutics Tahoe 100M Perturbation Atlas
Set type: drug perturbation
Association: gene-drug perturbation associations by differential expression of gene following drug perturbation
Measurement: gene expression by RNA-seq

Bortezomib perturbation in MIA PaCa-2 cell line (Tahoe Therapeutics)

Increased expression (100):
- HSP90AA1 (heat shock protein 90 alpha family class A member 1)
- HSP90AB1 (heat shock protein 90 alpha family class B member 1)
- HSPD1 (heat shock protein family D (Hsp60) member 1)
- HSPH1 (heat shock protein family H (Hsp110) member 1)
- HSPA8 (heat shock protein family A (Hsp70) member 8)
- HSPA5 (heat shock protein family A (Hsp70) member 5)
- GBE1 (1,4-alpha-glucan branching enzyme 1)
- FTL (ferritin light chain)
- HSP90B1 (heat shock protein 90 beta family member 1)
- DLG1 (discs large MAGUK scaffold protein 1)
- DNAJB1 (DnaJ heat shock protein family (Hsp40) member B1)
- UBC (ubiquitin C)
- CANX (calnexin)
- EFNA5 (ephrin A5)
- TMSB4X (thymosin beta 4 X-linked)
- APP (amyloid beta precursor protein)
- CADM2 (cell adhesion molecule 2)
- SRGAP1 (SLIT-ROBO Rho GTPase activating protein 1)
- SEMA3A (semaphorin 3A)
- EPHA4 (EPH receptor A4)
- ZDHHC14 (zDHHC palmitoyltransferase 14)
- P4HA1 (prolyl 4-hydroxylase subunit alpha 1)
- DPYD (dihydropyrimidine dehydrogenase)
- BAG3 (BAG cochaperone 3)
- KCNMA1 (potassium calcium-activated channel subfamily M alpha 1)
- TRIO (trio Rho guanine nucleotide exchange factor)
- PTPRF (protein tyrosine phosphatase receptor type F)
- TFDP2 (transcription factor Dp-2)
- SEMA3C (semaphorin 3C)
- CSMD3 (CUB and Sushi multiple domains 3)
- HSPA9 (heat shock protein family A (Hsp70) member 9)
- DYNC1H1 (dynein cytoplasmic 1 heavy chain 1)
- RACK1 (receptor for activated C kinase 1)
- SMG1 (SMG1 nonsense mediated mRNA decay associated PI3K related kinase)
- ERC1 (ELKS/RAB6-interacting/CAST family member 1)
- DNAJA1 (DnaJ heat shock protein family (Hsp40) member A1)
- UBR3 (ubiquitin protein ligase E3 component n-recognin 3)
- CFAP299 (cilia and flagella associated protein 299)
- PTGES3 (prostaglandin E synthase 3)
- HERC4 (HECT and RLD domain containing E3 ubiquitin protein ligase 4)
- BNIP3L (BCL2 interacting protein 3 like)
- FMNL2 (formin like 2)
- BIRC6 (baculoviral IAP repeat containing 6)
- EEF2 (eukaryotic translation elongation factor 2)
- HDLBP (high density lipoprotein binding protein)
- ACACA (acetyl-CoA carboxylase alpha)
- TANC2 (tetratricopeptide repeat, ankyrin repeat and coiled-coil containing 2)
- HSPA1A (heat shock protein family A (Hsp70) member 1A)
- GNGT1 (G protein subunit gamma transducin 1)
- HNRNPU (heterogeneous nuclear ribonucleoprotein U)
- MYOF (myoferlin)
- CLIP1 (CAP-Gly domain containing linker protein 1)
- NUFIP2 (nuclear FMR1 interacting protein 2)
- PLK2 (polo like kinase 2)
- IARS1 (isoleucyl-tRNA synthetase 1)
- HDAC9 (histone deacetylase 9)
- EPB41 (erythrocyte membrane protein band 4.1)
- PIK3C2A (phosphatidylinositol-4-phosphate 3-kinase catalytic subunit type 2 alpha)
- UBE3C (ubiquitin protein ligase E3C)
- ACAP2 (ArfGAP with coiled-coil, ankyrin repeat and PH domains 2)
- P4HB (prolyl 4-hydroxylase subunit beta)
- ABHD3 (abhydrolase domain containing 3, phospholipase)
- MAP4 (microtubule associated protein 4)
- LRPPRC (leucine rich pentatricopeptide repeat containing)
- HSPB1 (heat shock protein family B (small) member 1)
- TPT1 (tumor protein, translationally-controlled 1)
- ATP2C1 (ATPase secretory pathway Ca2+ transporting 1)
- TMEM123 (transmembrane protein 123)
- MGAT5 (alpha-1,6-mannosylglycoprotein 6-beta-N-acetylglucosaminyltransferase)
- CALR (calreticulin)
- OSBPL1A (oxysterol binding protein like 1A)
- TNS3 (tensin 3)
- GYS1 (glycogen synthase 1)
- PUS7 (pseudouridine synthase 7)
- STIP1 (stress induced phosphoprotein 1)
- EGFR (epidermal growth factor receptor)
- SET (SET nuclear proto-oncogene)
- SOD1 (superoxide dismutase 1)
- LRRC49 (leucine rich repeat containing 49)
- SPIRE1 (spire type actin nucleation factor 1)
- IFRD1 (interferon related developmental regulator 1)
- DST (dystonin)
- TIMP2 (TIMP metallopeptidase inhibitor 2)
- GNPDA1 (glucosamine-6-phosphate deaminase 1)
- HSPE1 (heat shock protein family E (Hsp10) member 1)
- ZKSCAN1 (zinc finger with KRAB and SCAN domains 1)
- TBCA (tubulin folding cofactor A)
- HERPUD1 (homocysteine inducible ER protein with ubiquitin like domain 1)
- UAP1 (UDP-N-acetylglucosamine pyrophosphorylase 1)
- CUX1 (cut like homeobox 1)
- ECPAS (Ecm29 proteasome adaptor and scaffold)
- KRT18 (keratin 18)
- HIBCH (3-hydroxyisobutyryl-CoA hydrolase)
- LOXL2 (lysyl oxidase like 2)
- ZCCHC7 (zinc finger CCHC-type containing 7)
- ATXN2 (ataxin 2)
- FXR1 (FMR1 autosomal homolog 1)
- DFFA (DNA fragmentation factor subunit alpha)
- UBR2 (ubiquitin protein ligase E3 component n-recognin 2)
- NR2F1 (nuclear receptor subfamily 2 group F member 1)

Decreased expression (100):
GAPDH, MT2A, VIM, SLC4A7, TM4SF1, POTEF, WWTR1, PSD3, ITGB1, BCAR3, EGR1, KMT2E, TMSB10, GPRC5A, PTPN12, RTN4, CAPRIN2, STAT1, WARS1, MT1E, TNFRSF6B, EZR, TMEM41B, TXNRD1, IGF2BP3,
SPRED2, MT1X, LOC112694756, ASAP1, BIRC3, ARHGAP5, EMP1, TFPI, SLC20A1, ERBIN, SPRY4, ACTG1, HMGA1, RIGI, YBX3, USP12, GPAT3, FOSL1, SERPINE1, VCL, SERPINA3, ZBTB38, ANGPTL4, RPS6KA3, PTP4A2,
PHLDA1, SRGN, TBL1XR1, SMAD3, FBXO11, NT5E, SMC4, KPNA4, HIVEP3, S100A6, TOP1, PLSCR1, MKI67, SHC1, CENPF, CMIP, ZEB1, IGF2BP2, PLEKHA4, ATP2B4, POLR2A, ADAM17, DNTTIP1, TRIP12, HPCAL1,
VMP1, CAPN2, RERE, SERPINB9, CDCP1, SREK1, HIF1A, BRAF, SERPINB1, RPL5, ERRFI1, NCEH1, SMURF1, ERCC1, UACA, DSCAM, ETNK1, SLC38A2, YAP1, RAB27B, RRM2, PYGB, JMJD1C, HELZ2, MIS18BP1
